# Cell-essential genes in a VHL KO mutant background in HEK293-A, Mutation: VHL (ETG7428) KO

Organism: Homo sapiens
Source: BioGRID ORCS
Library: Toronto Knockout version 3 (TKOv3) (CRISPRn, knockout, Cas9)
Format: Pool, negative selection
Genes scored: 18053
Analysis: BAGEL
Study: Feng X (2022), PMID 35559673

Authors screened for genes essential in a VHL knock-out HEK293A cell line

Hits (1984):
POLR2L, PSMB7, GPN3, CDCA8, ALDOA, CPSF1, TUBB, UTP4, PSMG3, TRAIP, POLR3H, ATP6V0C, VARS1, RPL14, SSU72, BUB3, PES1, RCL1, INTS11, WDR1, RANGAP1, RPLP0, EIF3F, PGD, MTG2,
RACK1, CDIPT, EIF3A, CDK1, PDCD11, TWNK, DHX15, ALG2, PRPF38A, DBR1, THOC3, KATNB1, ELOB, TBCA, RTEL1, LSM2, CSTF1, STRAP, NEDD1, CCT4, VARS2, MRPL57, SBDS, RBM17, QRSL1,
TONSL, RPL12, TEFM, CDC123, RPS2, TFAM, PARS2, PCNA, POLR1B, DDX51, NHP2, NUDC, NAA10, RRP9, COA6, GPS1, NAA38, CTPS1, NAA50, DDX11, CDC73, NOP58, HNRNPK, MRPL53, NOB1,
FTSJ3, RPSA, WDR33, PRMT5, RACGAP1, KIF2A, EIF3I, PTPA, CENPN, URB1, POLG2, NOL6, DUT, PTPMT1, PPP1R8, RPL8, GPN1, CCT6A, LCN10, COPS5, INTS3, FAAP100, EIF2S1, NAE1, RUVBL1,
RPP21, PDAP1, SMC3, MRPL28, EEF1G, POLR2C, MIS18BP1, FEN1, DHPS, MRPS34, SRP19, TUBGCP4, ATP6V1A, EXOSC4, YTHDF2, DSCC1, EIF3G, TPT1, ALG1, SETD1A, DKC1, SAE1, MRM2, C1QBP, RPL38,
SYS1, GNL3, SF3B3, MRPL15, RPS3, WDR77, COA7, TCP1, ISG20L2, PRPF38B, NOP2, NOC4L, DHX9, DOLK, YRDC, RAD51D, TFB2M, MRPL41, PHB2, POP7, PRPF3, PSMB2, MOCS3, MRPS12, HIRA,
PSMB4, RPS5, RPS11, MRPS24, SRP14, NGDN, KTI12, IPO13, WDR82, IBA57, DNLZ, RNMT, EXOSC7, RPLP2, WDR74, PPP4C, UBE2I, NUP93, RPA3, AARS1, TIMELESS, POLR1A, NUDT21, MRPS14, ZNF407,
HSPA14, RAD51, EIF3E, PPP1CB, RPA2, DDX46, CUL2, INTS9, POP5, RPL3, MAD2L2, CENPM, SF3B4, MRPL44, FARSA, UMPS, RPS23, TLK2, DHX37, GUK1, NVL, ACTR10, ATP6V1B2, UROD, PNN,
GINS2, CPSF4, STAG2, SS18L2, CENATAC, SNUPN, PSMA6, KIN, MTFMT, FBL, MRPS35, ZNHIT2, DDOST, CIAO2B, NLE1, PRELID3B, ACTR2, NSMCE3, POLRMT, SUDS3, PMPCA, CCT3, INTS8, YARS1, ZBTB11,
MST1, PSMC5, PSMA4, SMNDC1, CFAP410, KIF23, DYNC1I2, HSPA5, PCBP2, CMPK1, RPP38, CCT2, TXNL4A, DHDDS, RPL18A, HEMK2, RARS2, BCS1L, CFAP298, PNPT1, NAA25, PDRG1, TEN1, GPN2, TIMM10,
SMU1, SMC4, RAE1, GTPBP8, RNGTT, SNRPB, POLR3A, XPO5, UTP20, SDHB, PRPF8, DPAGT1, RPL23, XRCC3, ATP2A2, SCO2, IMP3, SAMM50, MRPL11, POLR3K, NUP50, BANF1, TACC3, AURKAIP1, KPNA4,
EXOSC8, POLE2, DAP3, RMP64, GEMIN7, CIAO3, THOC2, RPP30, FXN, TELO2, COPS6, RPP40, METTL3, CEBPZ, GRPEL1, NDOR1, COX5A, RPN1, VMP1, HYOU1, UTP6, SRBD1, ADSL, TARDBP, TSFM,
MCM5, CTC1, DGCR8, LARS2, KIF11, TAF13, SART3, PSMC6, WDR12, SDE2, DHODH, RTCB, HIGD2A, SNRNP27, TOP3A, SRSF11, TSR1, THAP1, EIF5B, EIF3M, OIP5, DNAJC17, NELFB, NDUFB10, BUD23,
GFER, PPIL4, TRIM37, RNF40, TFB1M, WDR5, TOE1, POLR2D, TAF7, ABCE1, TOP2A, BYSL, CDK11A, VCP, PPA1, MRPS18B, DDX21, NOP16, SNRPD2, SF3B1, EXOSC5, ERCC2, RIOK2, TRUB2, EIF2B5,
HEATR1, TRAPPC1, INCENP, PSMA5, FANCA, LRPPRC, GLRX5, XRN1, RAD21, CENPC, EEF1A1, SARS1, IPO7, PCID2, MRPS11, LCN8, DDX55, RPS9, NUP205, AHCY, MRPS21, PELP1, RPL18, ELP5, CHERP,
TRMT61A, HSP90AB1, HSPA9, EEFSEC, XPO1, RPL30, CDCA5, MASTL, COPS8, SPOUT1, MTOR, ETF1, PSMB5, NXF1, TAF12, TIMM44, SLC35B1, SNW1, TBP, PPP1R11, TUFM, ABT1, RAD9A, UTP3, RPA1,
PSMA7, ACTR1A, DDX3X, TRMT5, TSEN2, EIF6, NDC80, BOP1, FLYWCH1, ZFC3H1, COX5B, SUPT16H, RRP12, CCNK, NCAPH, AFG2B, RABGGTB, KANSL3, RRS1, UQCRFS1, WARS2, MARS2, GTF2A2, CCT5, LRR1,
PSMD2, DDX39B, DPH5, RAN, WDR24, DDX23, UBA52, SF1, EFL1, POLR2F, EIF2S3, CCT7, CHAF1B, MRPL35, LSG1, DARS2, SOD1, TPX2, SNRPA1, HNRNPU, RPL31, NARS1, NXT1, SRP9, RBM25,
ELP4, DNM1L, UQCRC1, PPAT, NME6, FBXO42, TARS2, PRMT1, VPS28, RAD17, TPI1, PKMYT1, NUP85, MRPL33, TDP2, XRCC2, EIF2B1, SUPV3L1, RBBP4, RPS25, PSMD14, NUP62, UBA2, TPR, UTP15,
ERH, RMP24, CENPI, NOL10, RNF168, BRCA2, LMNB1, DHX33, HAUS4, MYC, XRCC5, LTO1, HAUS3, WDR70, CHORDC1, GMPPB, TRMT112, IARS1, TEX10, LAGE3, GTPBP10, RRP1, FDXR, PSMD13, POLR2E,
ANAPC2, COPA, DRAP1, MFN2, EFTUD2, DTL, PPP1R12A, TRIT1, EXOSC10, RPS19BP1, POLD2, PSMB3, UTP25, NAA20, BRIP1, CYC1, HINFP, NUF2, UBE2M, CARS2, SRSF1, PFAS, CRAMP1, SF3A2, RPL28,
MPHOSPH10, CIAO1, PUF60, RPF1, ENO1, TOR1AIP1, TXN2, CDT1, ANAPC1, ZNF622, CSE1L, KIF20A, HAUS5, MRPL51, NUP133, LSM6, SMG7, HGS, SLU7, ANKRD49, CCNA2, MTREX, DDX59, MCMBP, MLST8,
MRPL48, ALYREF, CDK12, EEF2, NONO, DPH1, NAB2, BRD8, CTCF, BUD31, ORC2, NUP98, ZZZ3, NCAPG2, RPS19, MRPL10, DDX49, SEPSECS, EWSR1, HMGCR, PIAS4, PSMB1, RFC5, PRKRA, CAB39,
CLNS1A, RPIA, FANCD2, GET1, CBLL1, RUVBL2, TKT, RPN2, OPA1, FASTKD5, ATP6V1F, RPE, RFC3, TBL3, TBCC, ABCC6, SLC25A33, GTPBP4, NOP56, PTPN23, MIPEP, MAK16, CHCHD4, MEPCE, NRARP,
DNAJA3, MCM4, IMP4, POLR3C, ROMO1, MRPS6, KNTC1, SACM1L, CUL3, TOMM22, NELFCD, BANP, KPNB1, ISCA2, PSTK, LSM7, RPP25L, LONP1, TRRAP, AAMP, ACTL6A, LIAS, RNF4, TSLIG1, COX17,
RAD51B, IGFALS, CNOT3, HDAC3, CTDNEP1, CFDP1, DBF4, FAU, AFG3L2, GID8, CTNNBL1, ECD, RBM39, MMS22L, URB2, WAPL, VIRMA, ATG9A, PSMD12, MRPL37, RPL11, ATP6V1G1, EIF3J, RFC4, NIP7,
PDPK1, MCM2, METTL17, NPLOC4, HYPK, UBR5, TAF1C, LCN15, CCT8, RPP14, DDX27, ANAPC11, NCBP2, WEE1, CDC6, DR1, ALG13, KIF22, TRAPPC4, PPP1R2, DARS1, EIF1AX, CHMP5, DDX10, DDB1,
OTUD5, ZNF574, CFL1, ARCN1, KARS1, RPUSD3, GEMIN8, PALB2, C6orf136, DCTN6, MRPL13, BAP1, MRPL2, MSTO1, FANCG, PAQR4, KIF18A, SAP18, MPV17, EXOSC3, AURKA, THOC7, NUTF2, ATP6AP2, YY1,
FBXW5, SLC25A26, USP39, TBCE, TRAF2, RPL27A, NOL7, SDHA, CDC37, MRPL12, HUWE1, TNPO1, MFAP1, DLST, CDC5L, NUCLEOLIN, DDX24, DDX18, ILF2, PLRG1, ORC6, GEMIN5, EIF3B, RPUSD4, MRPL21,
CD8B, ANAPC5, SKA1, INTS6, GINS3, TRAF7, PRIM1, TRA2B, SMG6, SUGT1, SMARCD1, RPLP1, MRPL34, NSMCE1, UBE2H, FARSB, RPS13, RPL35A, YBEY, POLA2, GCSH, SYMPK, MRPL14, NUP214, MCM6,
WDR18, KAT8, SLC7A6OS, EIF1AD, CSNK2B, SSRP1, NFS1, ARRDC1, FBRS, MRPL22, WDR43, MTPAP, MRPL50, PELO, TOP1, YARS2, HUS1, RABL6, STARD7, NOC2L, RAD1, PSMA3, RPF2, MRPL3, SNAPC4,
PLK4, AP2S1, BMPR1A, RMI1, TIMM23, BAK1, NRF1, EIF4E2, SLC22A31, PGK1, LSM3, NAA35, RPS14, ESPL1, UBR4, RPL35, PLK1, TPSG1, CCDC86, CENPO, ARL2, PREB, DTYMK, MTG1, CINP,
GTF3C5, CIP2A, LCN1, SNRNP40, MRPS16, HEXIM1, RPL27, RFC2, POLD3, DYNLRB1, GTPBP2, SLC39A5, PYM1, PCBP1, POLR2G, PAICS, TRNAU1AP, TICRR, SRPRA, CPSF3, CDC45, TEDC1, MED30, CUL1, NELFA,
RANBP1, MTHFD1, DSN1, SEM1, PAFAH1B1, GATB, CACNB3, PGS1, COA5, PRORP, UPF2, TEKT4, BLM, TUBG1, CAND1, ATL2, ZSWIM8, CHCHD1, TUBGCP3, STUB1, PABPN1, KRR1, DAD1, SF3A3, ROM1,
PDS5A, GTF2A1, RPL7, MCM9, AIFM1, NDUFAB1, ARMC7, SRSF7, UAP1L1, PTCD3, CCNH, EIF3D, UTP23, YEATS4, SERBP1, FCGR1A, UQCRC2, COASY, WDR25, NACA, UNC45A, TTI2, RRM1, EIF4A3, ARID3B,
SINHCAF, TIMM22, TOR4A, XRN2, CTU2, NUS1, TLN1, SPCS2, NACC2, EXOSC1, DCTN5, TRAPPC3, TAF5L, PEX39, IGF1R, PRPF19, IL3, RHBDF1, PPWD1, WDHD1, AURKB, PSMA2, RPS18, NSUN4, ZC3H10,
EIF2B3, GART, ZBTB17, RPL36, MVD, LARP1, TAF10, TAF3, CD69, MRPL38, EIF4E, OGDH, MMP23B, TSEN54, FBXL4, TAF11, LYRM4, GTF3C1, SMC1A, MNAT1, CDK9, EGFL7, PFDN2, AASDHPPT, FANCF,
VPS72, ELP6, C19orf53, BRF1, FMC1-LUC7L2, ITLN2, CKAP5, PTGDS, NRDC, CARD9, CPSF2, CAMSAP1, RBFA, COPS2, VPS29, NAA15, DHX35, PTBP1, DIPK1B, NOC3L, RBM14, BRIX1, DNTTIP2, MALSU1, MSMB,
HS6ST1, ACTR3, EXOSC2, NFATC2IP, ARF4, NDUFB9, SF3B5, MCPH1, DLD, ISCA1, ATP6V0B, JUN, HES3, PDIA3, WDR75, RBX1, TBCD, RPL37A, C9orf78, CDC16, CNOT4, SRRM1, CIAPIN1, CASC3, GET3,
CWC22, DDX53, TAF1A, CENPX, NUFIP1, COPS3, GNB1L, ELL, NUP155, NSF, DYNC1LI1, PHPT1, A2M, TUT1, XRCC6, CNOT1, HARS2, IDI1, PABPC1, PSMC3, MRPL42, SEC61A1, LETM1, NEDD8, PHAX,
RPL34, RIOK1, C1orf122, CDC23, FARS2, SLC39A13, PLEKHG6, SOD2, CHD1, KANSL2, VPS13D, MEMO1, GTF2H1, BIRC6, LSM10, LCNL1, CFAP97, SPC25, NUP43, WBP11, HAUS6, ZFX, HDAC8, TARS1, YPEL5,
METTL16, ZNF205, MED26, NARS2, TAF6, RDH5, DYNC1H1, PCF11, EXTL1, TSR2, MECR, MAT2A, MXRA8, CEP57, SLC34A3, RCC1L, MYL6, EMC1, CENPW, SNF8, HAUS1, UBE2T, PPIH, COPS4, OTUB1,
CFAP20, ZNF367, RNASEH1, THOC1, SNRNP35, CLTC, NUP88, G6PD, EME2, LAS1L, MRPL45, VPS25, ZWILCH, SUPT6H, GEMIN4, NCBP1, FNTB, PSMD7, ADRA1A, ZNF595, TINF2, NMD3, COX15, RAD54L, MRPS18C,
CSTF3, RPL19, HMGCS1, PDZK1, PAK1IP1, ENTPD2, MRPS26, ALG14, ARHGAP42, GTF2H3, TTC24, SMS, NOP9, SFR1, HADHB, SF3B2, CHTF8, DDX54, C1D, PAIP1, HJURP, RPS8, H1-2, INTS2, DGUOK,
DDX5, SP1, SLC35A1, TMA16, WDR55, WDR7, DRD5, ACTG1, MRPL24, ISCU, ELP2, PPP2R3C, ACKR5, GLE1, CNOT2, LCN6, MRPS2, VPS35, UBA1, SCNM1, GMPS, ARMH1, METTL1, GTF3C3, PTX4,
MZT1, CACTIN, KMT5A, TIMM13, OGA, PPIL2, RASL10A, EARS2, LAMTOR5, ZNHIT3, PDE4DIP, NIPBL, MRPL19, NCAPD2, NPDC1, SRF, ITGB1, ZWINT, DMAP1, SLC20A1, PSMD6, RNPS1, RBMX, MRM3, PWP2,
TOMM40, RRP7A, SHARPIN, SOX10, HAUS8, ELP3, PFN1, PPIE, RARS1, NOP14, MAPT, RMI2, WARS1, RPL5, PMF1, FANCL, OXA1L, RAB11FIP3, LTV1, OR2C1, FAM110C, ESPN, WIPF1, NECTIN4, INTS5,
NUBP1, CLIC3, XAB2, OGT, RBM33, A1CF, HOXC5, CDK7, RPS3A, SARS2, GADD45GIP1, EIF3H, SRPRB, BAZ1B, NUBP2, NUP58, UBA3, SKP1, ERCC6L, SLC4A1AP, CPSF6, U2AF2, RPL15, COX14, ZC3HC1,
ELP1, SRP68, GTF3C4, DRG1, DHX8, BRF2, SPC24, RABGGTA, MYBBP1A, PSMA1, COX10, TRAP1, GFM1, COG8, HSF1, COX6A1P2, EIF2S2, PDSS2, POLR1E, PRPF40A, HARS1, BMS1, CMTR1, MGRN1, PAXBP1,
TDG, GAPDH, GTSE1, PSMC2, METRN, DCAF13, GINS1, ATG101, LARP4, RB1CC1, PMPCB, SRSF3, NOM1, RNF20, PROM2, STX18, DIAPH2, HSD17B10, RRN3, DOHH, RPL10A, XTBD1, NCAPG, RBM48, POLR3B,
MED8, U2AF1, SMC2, PRKRIP1, TPSAB1, SURF2, MTRFR, BARD1, UTP14A, TXNDC12, GAL, DHFR, SPOCD1, PPP2R1A, MTRF1L, ATIC, SDHD, GPI, TYMS, TAMM41, TROAP, ZNF638, NSMF, METTL14, PRPF4,
SEMA3G, AAR2, KREMEN2, E4F1, UQCRH, MCM7, COX6B1, ZNF207, BUB1B, UBE2L3, GPR61, SNRPD1, RBMS2, GRSF1, OSBP, C10orf105, PAXIP1, IMPDH2, THAP12, ARF1, GEMIN2, PARL, HACE1, RPL4, SUPT4H1,
RCC1, SHQ1, NDE1, MRPS30, REV3L, DCTN2, SMG1, SERPINB6, NEK1, DCTN3, TFAP4, RBBP5, TMED2, EXOSC9, HROB, EED, DBH, URM1, ANTKMT, ILK, STAC3, SKA2, BHLHA15, GARS1, CDC27,
TOMM70, KAT2A, WDR3, MED20, SDHC, MAD2L1, LYPLA2, MAD1L1, ABCF1, DPY30, PI4KA, MED18, TBCB, P2RX2, TTI1, SPSB3, CHAF1A, WDR36, THOC6, UBTF, EIF2B4, MRPL17, ZW10, ATP5F1A, APOF,
RHNO1, SFPQ, CCDC183, NOLC1, PSMC1, PLS3, RPS15A, BCCIP, PPP6C, YJU2, NUP153, PDCL, HOXC12, LUC7L3, SMC6, KANSL1, SCFD1, CTNNBIP1, DEXI, GFI1B, POLR2H, NR0B2, AQP2, PIERCE1, CTDP1,
PMEL, FCF1, EPRS1, NMT1, NPAT, FAIM2, ATN1, TIMM29, ENKD1, EIF2B2, COPB1, RAD51C, PZP, HSP90B1, TERF2, BRD4, IDE, YKT6, MAGOH, KCNC4, OVCH1, RTTN, CDC40, SOX18, MRPL39,
CHTF18, MED10, FURIN, COQ4, LARS1, FBXW11, FDX2, FANCM, STAMBP, DIS3, GTF2H4, MRPL55, MRGBP, RNASEK, CS, SLC18A3, PARN, FKBPL, MEIOB, RPTOR, SEH1L, YAE1, TMX2, TANGO6, CENPA,
DLGAP5, RPRD1B, C8G, CRCP, GGPS1, ERAL1, NSMCE2, PMVK, TXLNA, TUBE1, SART1, SBNO1, DDX56, C1QTNF8, MRPS7, HTATSF1, MDN1, IFT140, COX7C, DNTTIP1, ERCC1, FERMT3, OXCT2, CRNKL1, THOC5,
ALX3, PSMF1, SETDB1, DIDO1, PSMD3, POLE, ECHS1, MZT2B, SNU13, MRPS31, CCDC17, SDAD1, ZPR1, TAF2, MYCBP, RBBP6, PSMD4, RPL10, TMEM151A, CAPRIN1, NUP54, CDCA3, TRAPPC11, NDUFAF8, MC4R,
SMPDL3B, GTF2B, NOL12, CTDSP2, RAC1, IPO11, SPATA2L, UTP11, EXOSC6, LIN52, LIMS1, USP1, UPK3BL1, PISD, CENPP, WFIKKN1, DND1, MMS19, ATP5PO, WDR46, ABHD11, XPOT, THG1L, APOLD1, NPEPPS,
PRP4K, VMA21, ESCO2, SKA3, PHC1, PNPLA7, DPH7, EIF5AL1, POLR1D, NUP188, CARM1, CDC7, PDCL3, TOPBP1, FAM220A, GNL2, PRKAG1, SOAT2, ANKRD17, MRPL43, EIF4B, RPS4X, POLR3F, CDC26, PGGT1B,
SLITRK5, IGSF3, RPL13, MRPL47, RANBP2, HBQ1, SYVN1, RPL32, TMEM79, DNAJC11, COQ2, DDX41, RBM15, XKR8, HBZ, MBD6, SNRPD3, HNRNPH1, ACTR6, SMC5, PDCD2, P2RX1, SEC16A, C12orf57, MAN1B1,
KHDC4, C2CD4D, FANCC, DIPK1A, ITGAV, CELA1, SNAPC2, MCM3AP, POP1, MINDY1, SRRT, MYO10, KCNA6, BRD9, MRPS23, SEC63, RFWD3, CHMP1A, NOTCH2NLA, TRAPPC8, ANAPC4, TUBB4B, CBLL2, ARFRP1, CENPK,
RSRC2, TRNT1, AIRIM, HAGH, SARDH, MED11, PLEKHD1, GTF2E2, RBBP8, WHAMM, TEDC2, SNRNP200, OPRD1, PDCD5, POLA1, NFYC, TUSC2, CTR9, CHEK1, PSMD11, PIP5K1A, NAA40, CDC20, RHEB, ATRIP,
POLR3E, CHMP4B, NAT10, DPF2, NOL9, GAK, ATP6V0A2, AFG2A, RFT1, BEST4, WDR62, CNOT11, ZC3H8, PNKP, RNF8, MED17, TTF2, ATP6V1D, ABRAXAS1, TSEN15, SNX17, RPL13A, GFM2, GLTP, DROSHA,
JMJD8, SETD2, XIAP, PRLH, VDAC2, DIABLO, EIF4A1, COL5A1, SPCS3, TNS2, SMPD3, RPL7A, PTGDR, PYROXD1, BICDL2, USP5, PTCH1, DPP7, MCRS1, POFUT4, MOB4, SF3A1, SLC38A2, NAA30, KMT5B,
FAM32A, NOL8, EMC7, INPP5E, EXOC3, WASHC2A, COQ6, CYP27B1, HIGD1B, PPP2CA, EBNA1BP2, KIF14, MAP3K11, PERM1, CIT, TOR1A, KCMF1, SEC13, TUBA1C, DNAAF10, GBF1, ATP5F1D, USP8, ARX, MED21,
NSL1, SMG5, HNRNPL, OTUD4, SUPT5H, SRSF6, CHD4, NGRN, RIF1, HSCB, ALG8, RTF2, UQCRB, OLFML3, TXN, ORC3, MED6, MED27, SREK1IP1, SHMT2, RPAP1, FXYD6, HNRNPF, PFDN6, RNF113A,
SRCAP, FBXL16, CSNK1A1, FBXO41, MBTD1, INHBE, ATP6V0D1, ORC1, DRGX, PRPF31, PALM, UIMC1, GAL3ST1, PCM1, ALG11, IMMT, PFDN1, SFSWAP, RTN3, CENPH, PARD3, SYF2, MED13L, PA2G4, LEMD2,
SLC25A3, NFU1, NFE2, ERP29, ATR, MRPS18A, DNASE1, RPS16, UQCC2, CLASRP, PIM1, DNAJC22, HNRNPA3, PRPF39, CATSPERZ, PKM, ZNF593, SEMA4A, USP48, NOPCHAP1, COX20, ANTXRL, PHF2, EXD3, NUDT4,
BAG6, PPP1R35, POT1, AHSA2P, LRRC41, MRPL9, GAR1, EFNA3, DDX28, OS9, C19orf25, GABPA, MCTP1, GLIS2, FAM106A, MOGS, STAT5A, SETD1B, INO80B, PDXDC1, NIT1, ZCCHC9, RAPGEF3, OXLD1, TTC27,
RPUSD1, PET117, PRUNE1, ETFBKMT, TUBGCP2, OSGEPL1, PDE12, HJV, MMP25, C12orf71, PI4KB, PRCC, CENPT, ILF3, SLC38A10, AQR, BRI3, TUBD1, TOR3A, ATF7, TRIO, CCNB1, NUP160, MRPL18, SYT15,
TRMT6, PCYT1B, ZNHIT6, CRKL, SNAPC3, FAM3C, ZNF276, ADAMTSL4-AS1, ERCC3, PFKM, MAST2, WNT1, CARS1, MTIF2, H1-4, PYCR2, PRMT8, CPOX, DCLRE1B, ZBTB35, CAPZB, GATC, USPL1, RXRA, MPRIP,
PCNP, RAMAC, INO80, ANKLE2, MARS1, C8orf76, BSDC1, SPRTN, MRPL54, BCL2L12, MYMK, FECH, SMARCC2, ACTR8, SNIP1, TAF5, CHMP2A, ASB6, INTS1, WTAP, ZNF285, CAMK2G, RPS21, NDC1, TAF8,
RPL41, HNRNPA2B1, MAF1, SSNA1, ENTPD8, CLK2, LIN28B, REXO1, GLS2, FDX1, DCAF7, UXT, MARCHF9, CNPY2, LSM11, DDX6, CACNA1B, PHETA2, RHOD, CWC25, SLC9A3, CORO1C, RNF208, AATF, HECTD1,
TNFRSF12A, UTP18, WDR4, BZW1, TMEM52, RPAP2, STAU2, CCAR2, IFRD2, RHOQ, NDUFB4, TAF4, HDAC5, MCM3, TXNL4B, TAMALIN, NPL, MIOS, USP10, H2AZ1, QARS1, POLR1G, KCNK16, C16orf89, NTHL1,
DAXX, GON4L, RBM19, ARPC4, RPRD1A, ANAPC13, CLP1, NAPG, CREBBP, TRA2A, RHOT2, NOL11, UBL5, MRPS28, GSPT1, INTS15, VMA22, COX11, KNL1, NDUFB11, MLF2, TMEM210, USP34, EP400P1, CCAR1,
SGF29, KRT73, EIF5A, WRAP53, DUSP12, GTF2F2, ATP5F1B, PLA2G12A, ZNF384, MRPL40, BTAF1, DEPDC1, COPB2, MAU2, GNL3L, ARF3, ZNF213, RANBP9, NDUFA11, TAF9B, CCNC, ASNS, GANAB, SMARCA5, MYBL2,
PSMC4, GALNT6, S100A11, AQP6, GPKOW, EIF1, PSMD1, PSMB6, MRRF, SYT11, RPRD2, KRT82, NEFH, TMEM167A, ATP6V1C1, PAGR1, MRPL49, ARGLU1, AGAP2, POLR1C, INTS13, KIAA1143, DNA2, STIP1, DAZAP1,
MED25, RAP1B, STN1, PSMD8, RTF1, TPSD1, RPS27, NSD1, NUDT17

Cells: HEK293-A (Embryonic Kidney Cell Line)
Setup: Timecourse, 21 Days, Mutation: VHL (ETG7428) KO
Phenotype: cell proliferation
